Organism: Homo sapiens
Source: MSigDB 2026.2.Hs, computational perturbation signatures

Members (70):
ACTA2, ZMAT3, RNF145, RPL36, RACK1, TTC1, TMEM192, DMXL1, TBCA, DCTD, MICOS13, MFAP3L, TPK1, MINDY3, TRIB2, CDKN1A, RASSF8, FAM78B, EMP3, IER3IP1, KAT2B, PYURF, SLC25A4, CYFIP2, ABCC4,
AP1S2, NOAZFP, NDUFA7, AEN, VMA21, AGK, FAM124A, CNP, FER, BBC3, CBR4, CLCN3, SLC26A4, ACSL4, PIGY, MSRA, UBLCP1, TDRD3, TMEM184C, COX7C, S100A1, FRG1, USP38, EEF1E1, RPS27L,
ZNF37A, TMCC2, BTN2A2, EDA2R, NDUFA13, SLC25A46, DNAI3, MDM2, BAX, CCNG1, KGD4, PPM1D, FAS, C6orf62, SERPINE2, PTCHD4, VDAC1, PSMB4, RNF14, UBA52

Gene list: GENES_CORRELATED_WITH_H1_4_DEPENDENCY
Genes correlated with the sensitivity to CRISPR knockdown of gene H1-4. The procedure to generate this gene set is as follows: we began by generating a CRISPR sensitivity vector using the negative relative cell viability readouts from the DepMap CRISPR screen (release 25Q3, Broad Institute) for gene H1-4. We aligned this dependency data with DepMap global mRNA expression data (CCLE mRNA, release 25Q3), retaining only the 1,106 cell lines present in both datasets. The overlapping samples were randomly partitioned into a Training Set (66%) and a Test Set (34%). Using an information-theoretic association metric, we quantified the association between the CRISPR dependency target and the mRNA expression of every gene in the training set. This process ranked genes based on how closely their expression aligned with the specific gene H1-4 CRISPR dependency. Subsequently, we performed a gene set optimization procedure. Using varying numbers of the top-ranked genes we constructed candidate gene signatures. We then computed the association of their ssGSEA-derived enrichment scores against the CRISPR target, and identified the gene set size that maximized the association score in the training data. This procedure defined the final genetic perturbation-based gene set for gene H1-4. Finally, we validated the gene set against the target in the test set to ensure it exceeded a minimum association threshold (0.20).
